Organism: Homo sapiens
Source: Harmonizome dataset LINCS L1000 CMAP Chemical Perturbation Consensus Signatures
Set type: small molecule perturbation
Association: gene-small molecule associations by differential expression of gene following small molecule perturbation
Measurement: gene expression by L1000 assay

Increased expression (343):
FEZ1 TIMM22 ICAM4 NINJ2 TBX4 ECE2 FAM110D PGC CTNND2 CD82 PRMT8 COLGALT2 S1PR2 CHI3L1 PDE1B HBQ1 RAMP3 WIF1 LIM2 DIXDC1 BMP2 NOX5 ALAS1 ELN WFDC1
GPR135 SPTBN4 MGAT5 KIAA1614 PDE7B LOC283683 SCARA3 RHAG MEOX2 PHLDB1 CHST8 GFRA3 CRLF1 MARCO BMP6 CHKA ABHD14A ALX3 MARCHF6 RASIP1 JAG2 TRIM62 NFKBIA KLK14 USP19
HTRA1 DDX1 SNPH GRIK5 KLF1 NT5M SPOCK2 AHSP CHST10 SNTA1 ITGA10 KANSL1L NUP155 CRTAC1 ENTPD6 FOXC2 RITA1 OTOR XK WSCD1 ATP1A2 ESRP2 FAM90A1 SAA3P CHIA
BMP5 GABRG3 SLC35A3 KCNAB3 FOXK2 DHTKD1 SLCO2A1 KLK12 RGS6 H2BC13 ADCY8 AVP SCNN1D TCF15 FOXL1 RHOBTB2 TNFRSF25 MYCN GATA1 PRKCZ CCDC71 GALNT1 EXTL1 BBC3 ZFHX2
EFS EPB42 NENF PRAMEF10 ACTR5 PPP2R2D MYH7B PRSS53 YIF1B MTMR12 CFAP45 HPS1 DTX3 EMC6 NKX2-1 TACC1 ANO2 HBBP1 SEMA4F SCN1B GBX1 ETV2 ACHE LFNG SULT2B1
FZD8 APOBEC3B CNNM4 SPX CLDN18 TMEM35A CRHR1 MAPK8IP2 ALAS2 IRX5 KCNC2 PARD6B EPAS1 SRGN CCT7 TRAF2 TNFRSF13B RHCE ZNF385D TM4SF1 ZNF362 NTN1 FNDC8 TRAPPC9 SS18L2
CD9 PLAG1 DHX8 ARPC5L MANF GNRH1 RPIA MRM3 C11orf21 FSTL4 PLCH2 KEL CCNJ PEX5 B3GAT3 SLC12A4 SACK1E OPLAH GALNT10 SYNM H1-6 DMWD PTCH2 PSME4 PIEZO2
SLC7A2 CD6 PENK RPS18 TPM1 PLA2G10 GPX7 FGF17 ODC1 UPK2 CRABP1 CIT IP6K2 DKKL1 GFI1B CTSW PCDHA10 MRPS30 CRTAM CNTN2 RHOD PRLH ZBTB35 NTN3 KCMF1
FKBP1B ZNF710 NSDHL TSNAXIP1 SCGB1A1 SEMA6C PARP2 CCDC92 MAPK4 BMP8B NLGN3 SCRG1 PRRX2 HLA-E EMP2 KCNIP2 VCX2 YTHDF2 COL9A1 ACTL8 VAMP8 HCCS FNDC4 C2CD2 ARHGEF4
CHRNB2 HSPB8 PDLIM4 BUB1B ATP2B3 AQP1 ADAMTS13 FBXO2 PIGQ USP47 SHH PDCD1 ANGPT1 GAREM1 HBD TGFA ACSS3 EDA MAN1B1 DNTTIP2 ZDHHC18 FASLG CADM3-AS1 CLDN6 BATF
ROM1 CD8B KCNMB1 MYH11 SLC6A12 WWOX MAST4 DCPS MYL10 GDF2 KCNJ9 MUL1 CT62 PCYOX1 THNSL2 DNAH9 CENPA SSTR2 CHI3L2 TMPRSS2 ZNF574 ASXL1 COXFA4L2 LAMP3 CD3D
TSKS TPPP3 ANGPT4 IL21R CEND1 TPPP MYL1 GP1BA ZNF197 LIMS2 MTERF3 HTATSF1 PCDHGA3 ERCC2 FSCN2 AOC4P TMEM147 ACKR1 ADGRG1 SLC22A17 IDE MAST1 KRTAP5-9 PHACTR4 GALR3
ARL8B PDZD7 CLIC3 TLK2 FXR2 APMAP EMID1 RBM17 APBB1 FLAD1 MAP3K19 ICAM5 NKX2-5 RPS6KA2 ASAP2 MTSS1 ENTPD2 GPR50 QTMAN FUZ CHRNE HOPX MAPRE2 TTLL1 ST3GAL4
SORL1 ROBO4 CSPG4 HIF3A MTOR PIK3CA SLC14A1 VWF ICAM3 DLX5 IL12RB2 GTF3C4 PTCRA ST8SIA5 ZNF211 PCDHB11 DDO EFCAB6

Decreased expression (256):
EFCAB14, CLCN5, GPR22, DDT, RPS26, RIMBP2, CAMK2N1, NAP1L1, PTPRO, PTGER3, GPR19, CDH2, DDC, NR0B1, NECTIN3, ATP10D, ADAM8, LAMB1, SCN3B, KCNN2, GBE1, ATP5MC2, KCNJ8, WNT2, DNTT,
ACD, DNAJC22, FRS3, LINS1, PCLO, APAF1, CIAO3, ST3GAL6, CCDC90B, ABCA11P, CRAT, THBS2, STARD13, RBM8A, CRISP3, ZFAND3, POPDC3, SLC3A1, MME, NVL, GFI1, HTR1E, RAPGEF3, NBEAL2, RALB,
SEMA3C, FRK, FGB, USH1C, EIF4EBP1, MAB21L4, UBE2I, FH, MXRA5, DCK, EIF3F, ERAP2, KBTBD11, HCK, HAND2-AS1, FMO1, RBM5, SLC18A1, HELZ, PPP1R1A, CLEC11A, PRND, SOCS2, FCMR, GHR,
DUSP26, CYP19A1, CDH8, PCNP, CLEC2D, NCF2, GREM1, GATA4, CLDN14, EMILIN2, KHDRBS3, ADGRB3, HSPA12A, DDX25, LRRC2, BCHE, LSP1, LMCD1, SLC35A5, TCF4, PLSCR4, ADD3, CNTN1, CYP2C19, MMP11,
KMO, PDHX, ABCC9, EIF3M, ECM2, OR1E1, ASPHD1, APBB1IP, ITGAX, LIMS1, LONP2, ADAMTS5, TCL1A, MC4R, GFRA4, CPOX, ATF1, IGFBP5, SPARC, MYH8, MYRF, PLAU, SEC61G, TDP2, EIF4B,
OCM2, RNH1, RBM47, STAB1, PCBD1, PELI2, AGL, ARHGEF38, MRPS18B, PSMD7, NOL4, PSG4, NEB, NANOG, FAM163A, ZYX, ZMYM6, C5AR1, MRS2, GOLGA6A, EOLA2-DT, AKT3, TUBGCP3, LGALS9, LRRC40,
AHCY, CEP15, NOX4, RPGRIP1L, RAI14, OR7A5, THBS1, ORAI3, HOXD3, GAS1, TMEM168, PLEKHO1, CPN1, SEC23IP, SH2D3A, TUBB2A, PRKG1, THNSL1, MNT, TCAF1, PLEKHS1, GOLGA5, ZDHHC17, L1TD1, KCNH6,
VIP, AK4, ALG13, DPYD, N4BP2L1, MAGEH1, HIGD2A, TAF4, ZNF74, ZNF205-AS1, NPHS2, CCL7, CRMP1, PHOX2B, TCF12, CREBL2, CLIC4, COMMD9, CFDP1, LAIR1, RASGRP2, DMXL2, SNRPE, TBXAS1, LGALS13,
KARS1, ZNF286A, PCDHA2, CHODL, RCBTB1, AKAP11, PEX2, SRRM2, STK10, PDZRN3, RPE65, CMAS, MID1IP1, FCAR, MPHOSPH6, HTN3, VCAN, TRIM14, HIPK3, GTPBP10, RAB31, RIN3, WNT5A, CDH17, SYPL1,
SEPHS1, PSG5, IFFO1, RNPEP, AQP9, IRAK3, SNAP91, MMD, TLE4, TLR2, SNHG32, SNHG14, DLGAP2, ASXL2, CSTF2T, EPB41L2, NDUFA5, XRCC4, CEP170, POT1, BET1, FCGR2A, OR2W1, CALU, GRM8,
RBFOX2, DLL3, PRR16, MARCHF1, PCGF3, POU4F1

Gene list: BRD-K06529600
